Gene set: PRKACB knockdown 96h HA1E
Species: Homo sapiens
Database: Enrichr library L1000 Kinase and GPCR Perturbations
Set type: genes differentially expressed after knockdown, knockout, mutation or overexpression of the named gene
Resource: https://clue.io/

Up-regulated or higher (300):
AAK1, ABCD1, ABI2, ACKR5, ACR, ADAM22, ADAMTS20, ADAMTS7, ADCK2, AFF2, AFG3L2, ANKMY1, ANKS1B, ARHGEF17, ASMTL-AS1, ATP2B3, ATXN8OS, AVP, BCORL1, BMP7, BUB1, C3orf36, C5AR2, CA5BP1, CAB39L,
CACNG5, CAMK2A, CASP10, CCDC30, CCDC33, CCDC57, CCDC87, CCT8L2, CDH8, CDKL3, CELF1, CEP131, CFAP43, CFAP44, CFAP74, CHAT, CHRNA10, CHST10, CLSPN, CNNM2, CNOT4, CNTNAP3B, CPSF4, CROCC, CRX,
CSPP1, CTAGE11P, CUL3, DAB1, DAGLA, DAXX, DCLK2, DDR1-DT, DHX16, DIAPH2-AS1, DKC1, DLGAP1, DLX4, DNAH2, DNAH6, DNAH9, DNAI4, DRC4, DRD5, DZANK1, EDA, EFNA5, EFR3B, EHMT2, EMSY,
ERC2-IT1, ERCC4, F2RL3, FAM153A, FAM66D, FAM86B1, FAM86C1P, FBXW10B, FGF16, FLJ11292, FOXD2, FOXH1, FSTL4, GABARAPL3, GAD2, GJA4, GLP1R, GNAT1, GPR157, GPR162, GPR75, GPRIN2, GTF3C1, H3C12, H3C6,
HCFC1, HCG4B, HCN4, HGC6.3, HLA-DOA, HOXA3, HOXA4, HRK, HSPA4, HTR2A, HTR5A, HYDIN, IFNA10, IFNA21, IFNA4, IFNA6, IFNA7, IFNW1, IGHG1, IGLV6-57, IGSF9B, IL21, IL23A, IQCK, IRGQ,
KALRN, KATNIP, KCNA2, KCNH1, KCNJ13, KCNJ5, KDM4A, KIAA1654, KIF17, KIF25-AS1, KIR2DL1, KIR3DL1, KLF17P1, KRT38, KSR1, L3MBTL1, LILRB5, LINC00474, LINC00652, LINC02249, LINC03124, LOC100131510, LOC100294145, LOC100507009, LOC100507164,
LOC100508797, LOC157562, LOC400084, LOC57399, LOC646934, LPAL2, LRRC37BP1, LRRC40, LRRC41, LUC7L2, LUZP2, LUZP4, MADD, MAP3K19, MAPK8, MAS1, MAST2, MC1R, MC2R, MECP2, MED12, MED25, MGAT3, MKRN3, MKRN7P,
MOGAT2, MTMR10, MTNR1A, MTOR, MTRF1L, MYF5, MYH15, MYT1, NAA35, NAA40, NASP, NCOR1, NCR1, NEUROD6, NFE2L2, NOX3, NPHP4, NR5A1, NR6A1, NRF1, NRL, NUDT7, NUP205, OR12D2, OR1E1,
OR3A1, OR51E2, OR52A1, OR7C1, OR7C2, OR7E19P, OR7E24, OTUB1, PACC1, PACS1, PAK5, PCDH11Y, PCNX2, PHTF1, PLAAT2, PLCH1, PNPLA2, PPBPP2, PPFIA2, PPFIA3, PRDM10, PRDM9, PRKDC, QSER1, R3HDM1,
RABEP2, RAP1GAP, RASAL2, RFX3, RGS6, RIBC2, RIMS2, RND3, RNGTT, RPL18, RPL7A, RRN3P1, RSBN1, RXFP3, SAA3P, SETDB1, SHANK2, SHC3, SIGLEC8, SLC19A4P, SLC4A5, SLC5A4, SLC5A7, SLC6A2, SNRNP200,
SP4, SPATA6L, SRGAP3, SYT12, SZT2, TAAR5, TACR1, TAF1B, TAFAZZIN, TBC1D29P, TBX1, TBX10, TBX6, TCF20, TEX41, TFPT, THPO, TMEM143, TMEM212, TRAPPC6A, TRBC2, TRGV5, TTC21B, TTC22, TUB,
UCP3, USP6NL, VPS13A, VPS13B, VPS53, VWA7, WRAP53, WSCD2, YWHAH-AS1, ZBTB22, ZC3H7B, ZIC4, ZIM2, ZKSCAN3, ZNF205-AS1, ZNF235, ZNF287, ZNF355P, ZNF444, ZNF550, ZNF639, ZNF701, ZNF75D, ZSCAN5A, ZZEF1

Down-regulated or lower (300):
EVI5, EDN2, AMBP, SLC38A3, ZNF460, RGS11, LBX1, LHX5, MAPKAPK5-AS1, PRPS1L1, FRMD1, GID4, MTHFR, LOC100127886, RPH3A, IL17RC, FMO5, KLHL22, MAP7D3, OMP, LZTR1, DOCK5, LILRA1, UGT2B4, PEX13,
MUS81, HCRTR1, FAM215A, FOXN2, FNDC8, GALK1, AANAT, TCP11L1, CAMK4, PRSS23, NPRL3, CCN1, RBMS2, MRPL41, HIPK3, TREX2, ARPP19, GGPS1, RNF141, SLC12A3, ITSN1, F2RL2, SLC9A7, PPP1R2C, GSG1,
KCNC3, EMC3, THAP9, LDHAL6B, GUK1, DTWD1, TGFBR1, FGF6, MELK, POU6F1, TULP2, USP2, BLVRA, CCNA2, PRDM5, WAPL, BRAP, XRCC4, ERAP1, HYAL3, DRICH1, KDM4D, F13B, PTPN21, POLD4,
ELP4, GPR135, GGA3, XYLB, NECTIN1, GLI2, SMAD9, ACOX1, RBM34, DR1, EPCIP, KLK15, CHRNA4, TCF3, RCAN3, PITX3, PTENP1, RHBDL1, CGGBP1, HCFC2, LARGE1, SPCS3, ADPRH, PGK2, PTPN12,
DAPK3, MTMR14, APOBEC3F, ZNF234, UEVLD, CADM3, COIL, PRKN, MBL1P, OR2F2, TOLLIP, TLR6, DCAF17, LINC00837, KLF12, KMT2D, LATS1, CHRNA6, RNF13, PYGO1, SBSPON, TRAFD1, DHRS7, ZNF23, BLZF1,
RBMXL2, SEMA3B, BACH1, H3-4, TLR1, LOC100129648, MRPS14, PDE6A, MKRN2, DIABLO, APCS, PPP2R5D, VAPB, HTR1D, NTRK1, TBCE, CRYZL1, USP53, SPOP, ANKRD7, CLDN11, OTOF, ANK2, MCF2L2, ADGRB1,
FBXO4, HNRNPUL2, CSDC2, LOC220077, CRBN, ACTL7A, ARHGAP10, VCPIP1, TRIM46, SRPX2, PTP4A2, TEF, RRAS, VAMP4, BFSP2, PHC2, ADAMTS13, GUCA1A, BHMT2, ONECUT2, OSGIN2, CRHR2, ZBTB33, ANXA7, DNAJB12,
NAGA, MED18, GOSR2, RECQL5, PSPN, ITCH, RAB35, MOS, ZNF197, SLC66A3, SOX14, RPGRIP1, ITGB1, SAMD4B, FOXD3, YIPF1, NF2, LTN1, CATSPERG, SAP30BP, CEP112, UBE2D1, ORC3, PCMT1, HOXC11,
VCL, NADK, USP32, RRP1B, PLEKHH3, MEOX2, TADA2A, DGCR2, CCIN, HUS1, MIS18A, ZNF442, ULK4, CRYBA1, TSSK1B, SLC38A4, KRT33A, GEMIN6, CINP, RAD51, VIPAS39, POLL, DNAJC9, ICE2, FAM149B1,
ACSL6, KRT33B, RMND5B, ZNF771, ACSM1, IRGC, MPIG6B, HTR1A, SNAP29, MAGEL2, RAB40A, GNAS, TUBB1, SLC34A1, NEK9, AGGF1, KCNK13, VILL, DHRS12, CLN5, NRG1, AFM, GPT, BBS7, TFR2,
CTAGE1, EPB41, CACNA1E, TRPC3, TAGLN, UBE3B, PTRH2, GP9, APAF1, CCDC6, PRLR, DEFB126, PPIL2, KLF3, MAFK, PTPRJ, SLC25A31, CCDC70, SNAPC5, NUP85, PRM1, RASSF8, EEA1, FKRP, APBA3,
OPRL1, MIA2, PCBD1, ATF7, FN3K, TMCO1, HFE, AKAP3, EDDM3A, PRODH2, OSBP2, MCPH1, TRAPPC11, KXD1, SARDH, SCN7A, STAM2, SLC2A8, SEC14L3, EZH1, PRKG1, LPAR4, ACHE, SPATA1, TBL2
